ZKSCAN5
Homo sapiens, CM4AI KOLF21J CRISPRi Gene Perturbation Atlas, Harmonizome

Up-regulated genes (251):
LGALS7B, SLC38A8, PCDH8, MEI1, SH2D7, TNFSF18, SDR16C5, PODNL1, ARHGEF15, GC, EFCAB3, PTPRH, PSMB5, VSTM2A, UTS2B, TSHZ1, FAM177B, SAMD15, MYZAP, OSGIN2, OVOL1, MAGEB17, AGAP2, PKD2L1, SRMS,
CAMK2B, P2RX2, CALHM1, KCNA6, DGCR6, MRPL55, MYH15, C8orf48, CST6, PGR, C17orf78, GAD2, CAVIN2, LILRB3, OTUD6A, XIRP2, XKR3, ZNF703, TP63, BAHCC1, SPTBN5, MT1H, SLC51B, PRELP, NKX6-1,
ICAM2, ANKRD40CL, MMP11, DRC4, MUSK, ITGA1, GPR55, HABP2, BDKRB2, SRGAP2C, PCDHB11, POTEI, VIL1, FABP2, TTC23L, CD8B, ISL1, ZDHHC8, GOLGA8M, NOX1, GOT1, H3-7, NHLRC1, TLR2, CATSPERE,
PDYN, SGK2, MTG1, S1PR1, C1QBP, ADAM29, DRC1, ATN1, BTNL9, DPRX, NOTCH2NLR, COA4, CTNNBIP1, C2CD4D, RSPH1, SLIT1, RTN4RL1, NOL3, NOTUM, MEPE, SHCBP1L, ANXA13, FGF9, CFAP126, ZNF277,
RASA4, GPR6, SELPLG, CLIP4, CFAP45, CYP2C19, SCRG1, QRFP, RNF39, CH25H, SCNN1D, DGAT2, TFEC, C10orf90, LOXL4, AIFM3, NSG1, ICAM5, AIFM2, F2R, CST9L, TNFRSF13B, PGA5, TRIM72, TOMM7,
STRIT1, NRROS, PCDHB13, MUC13, OCIAD1, MS4A8, CNTN6, BTNL2, SRGAP1, PKD2, CPED1, ARR3, TMEM272, MCRS1, SRD5A2, SCGB1A1, OR14J1, CFAP184, BHMT2, B3GNT8, FRMPD2, C22orf42, FLRT3, CASP4, FOXG1,
GCSAML, FIBIN, GCOM1, SLC25A38, DUXB, TTBK1, SYCP2, TSPAN17, BLCAP, THEMIS, HNRNPH3, NHLH1, ADGRG1, ATP2B3, PDCD1LG2, GUCY1A1, ASTL, PAGE4, TUBA8, DBR1, TWIST1, S100G, PLAAT4, PILRA, OR52A5,
AKNAD1, TGM3, GPR171, LHCGR, SERPINA5, OR10AG1, POLM, GTSE1, CFAP70, FXYD3, DEFB108B, CCDC18, SLC22A14, USP26, UCP3, MST1, SPECC1L, PHYHIPL, SLCO1B3, EDN1, SHE, C4orf50, SPMIP3, SIM2, AMPH,
MYCT1, IHO1, NAA11, ADCY4, C11orf86, ZNF366, RASAL3, RNF151, IQCN, HKDC1, FMO2, GBX2, ABHD16B, COL4A2, SEPHS2, UNC13C, TRIM52, TRIM66, EPOP, PITX2, TCEA3, ANKRD7, PSG9, PPP1R12A, CSNK2A3,
UPB1, TPPP2, PLA2G1B, LAIR1, ZKSCAN4, WNT16, PLN, ATP6V1A, SPINT3, WNT4, LTBP2, GFI1B, ZG16, TGM5, LAG3, TNN, ZNF589, NAT16, ERC2, CLTB, PRRT4, MAGEB1, NR1D1, CIDEB, SOSTDC1,
LOC124902436
